# KCNA2

Organism: Homo sapiens
Source: Harmonizome dataset LINCS L1000 CMAP CRISPR Knockout Consensus Signatures
Set type: gene perturbation
Association: gene-gene associations by differential expression of gene A following perturbation of gene B
Measurement: gene expression by L1000 assay

potassium channel, voltage gated shaker related subfamily A, member 2. Potassium channels represent the most complex class of voltage-gated ion channels from both functional and structural standpoints. Their diverse functions include regulating neurotransmitter release, heart rate, insulin secretion, neuronal excitability, epithelial electrolyte transport, smooth muscle contraction, and cell volume. Four sequence-related potassium channel genes - shaker, shaw, shab, and shal - have been identified in Drosophila, and each has been shown to have human homolog(s). This gene encodes a member of the potassium channel, voltage-gated, shaker-related subfamily. This member contains six membrane-spanning domains with a shaker-type repeat in the fourth segment. It belongs to the delayed rectifier class, members of which allow nerve cells to efficiently repolarize following an action potential. The coding region of this gene is intronless, and the gene is clustered with genes KCNA3 and KCNA10 on chromosome 1. [provided by RefSeq, Jul 2008] (NCBI Entrez Gene Database, 3737)

Increased expression (250):
ABHD4, DNAJA3, RPS4Y1, FABP4, MEF2C, LSM5, SPIN1, KCNS3, EIF1AY, SNAI2, SERPINB8, NELL1, MAN2A1, MN1, SLC38A1, MSANTD2, DLG1, RAP2A, KDM5D, LIMCH1, TENT4A, ARNT2, NFAT5, CLC, ASPN,
FBXO21, FZD2, NIT1, NAV2, LRP8, GSAP, RPA3, ENC1, AMIGO2, SLC25A24, ATP1A1, ANKRD10, SUCLG2, GCH1, ENOPH1, NBPF10, POSTN, PCNA, ELANE, UFL1, HNMT, RHOBTB3, IRS1, PSRC1, HHEX,
ANXA10, ATP2A2, SNX5, DNMT1, PPP1R3C, RCN2, PAPSS1, ZBTB35, DLD, EDEM3, TLCD3A, MTCL1, PHACTR2, SLC19A2, MARCKSL1, COX17, USP13, FASTKD3, GNAS, NNT, CADM1, TNPO2, CTSH, NDUFS1, STK39,
LOX, ISL1, ACTA1, PMP22, ZMIZ1, SMCHD1, SLC39A14, DYNC1LI2, TASOR2, RC3H2, MEIS2, ZNF512B, TNS3, MS4A3, LRP5, HNRNPH3, LMO3, TBL1X, AGPAT5, TNNC1, UXT, ALDH6A1, ALDH3A2, SFRP4, JAG1,
NREP, ADGRF5, GOLGA8A, DDX3Y, DOCK9, HACD1, PAFAH1B1, TNNI2, AKAP1, ANK3, ADAM10, DDR2, TMEM158, CITED2, USP9Y, FNDC3B, FRZB, WSB1, ACTB, CBS, PLPP1, GSTM3, SLBP, DLX5, EEF1E1,
TSPO, BEX1, AUTS2, PDP1, SH3YL1, NCOA3, MOK, RDX, SLC24A3, ENPP1, HDHD5, BST2, BBX, TNNC2, STC2, CDK13, HLA-DQA1, UBA6, CD164, NELL2, CREB1, PPP3CA, ATP6V0E2, TTN, DDX21,
RUFY3, PRKD3, HDDC2, WSB2, MYH2, SRD5A1, BPIFA1, BNC2, MICAL2, SCARB2, ZCCHC14, WT1, PTS, PJA2, IPO9, CPE, ADORA2B, PRP4K, CBX6, PDGFC, MBL2, NFATC3, MYBPC2, AVL9, CYP1A1,
VBP1, SLC75A1, ENAH, WWC3, ZNF148, MMP2, PIK3R1, MYOF, COL11A1, GATA6, EFNB2, ANXA4, DENND4B, CENPB, PIN1, LYPLA1, IPO5, TRIM44, CA2, SVIL, ACKR3, MCCC2, TARDBP, WIF1, CNOT7,
PDPK1, DGKD, TBX2, POGK, RAB14, SEPHS1, PDE8A, ORC1, CKM, PRR7, TMEM260, ACTG2, GNA13, GBP1, ACTC1, MECP2, CSRP3, PFDN4, OPA1, TNNI1, EXOC5, COXFA4, HNRNPA3, ALDH1B1, TENT5A,
H2AX, SPINK1, KRT23, MAP3K7CL, TMEM126B, HPGD, ZBTB38, SLIT2, RAB38, TIMM8B, HSPG2, EPHA4, MYOT, DYNLL1, ADI1, HAS2, WDR77, HLA-DOB, ITM2A, KMT5B, BUB1B, RBL2, COL4A5, COL3A1, LCP1

Decreased expression (249):
XIC, LTF, CRIP1, DEPP1, LCN2, HCLS1, STEAP1, CD81, ENPP2, IFITM1, STK10, TUBB2A, IFITM2, AKAP12, PDZK1IP1, RARRES1, HSPB1, H2AC6, SIRT3, KRT7, CRK, CXCL5, CD59, AQP9, TFPI2,
CLU, MMP10, SRGN, PI3, KLF6, CXCL12, IGFBP6, MAL, TNFSF10, FABP7, TNFAIP3, HMGCS1, CXCL1, NCF2, DRC9, TSPAN8, CD14, TCIM, HSPA6, CLDN10, GAS6, LGALS1, PLIN3, SLC1A1, MZB1,
CXCL2, CXCL6, BPGM, ASRGL1, TMEM176B, DUSP5, PSAP, RASSF1, ALDH1A1, SERPINB6, PON2, CYBA, RELB, EYA2, PUF60, IFI27, ADIRF, MS4A6A, RCBTB2, SLC22A4, REG1A, OXA1L, NLRP2, PRR5, NFKBIE,
MAP4K4, GRB7, PEG10, MYB, BIRC3, KLK10, CXCL8, SASH3, ACP5, RUNX3, BUD23, IL1R2, H2BC5, TAPBP, MCOLN1, AGTR1, LAPTM5, GALNT14, JCHAIN, ZNF185, IGFBP2, FAM107A, ETHE1, TGM2, H2AC8,
RGS2, RB1, IL15, SGCE, ZEB1, RUBCNL, EIF5A, RBM3, C1QA, HSPA2, CEBPA, LAMC2, LMCD1, AQP1, COG7, BAALC, TADA2A, LSP1, KRT5, TPM2, SLPI, TMEM176A, IL33R, MAOB, HSD11B1,
BLVRB, ADD3, MGLL, FCGR3B, GPX1, GPM6B, CLTB, CASP10, RABAC1, SLC15A2, RFC2, SNAP25, C1QB, SERHL2, SLA, DHRS9, NR2F1, EIF2S3, ALDH1A2, RCAN1, KHDRBS3, ADAMTS1, CHMP4A, APOC1, CPM,
ATF3, EEF1D, PSMD3, IL2RG, HCK, SPON1, JAM3, MMP12, ELF3, APOD, HILPDA, CD84, LGALS9, ELK3, MAGEB2, IFT20, NPDC1, MAGEA1, VWA5A, NARF, PDCD4, RAI14, PAMR1, RHOB, PRSS3,
TP53I3, KLK6, HTATIP2, PELI1, S100A9, CYTH4, PROM1, KCNJ16, BATF3, PDLIM4, TFDP2, CRIP2, FAR2, FCN1, PCDH9, PWP1, HOXB7, GOLT1B, STXBP2, AIF1, ARPC1B, SPARCL1, IL13RA2, ASS1, BBLN,
PTGDS, NNMT, PHKG2, NCKAP1L, TCEAL9, ARPC4, PITX3, IRF6, DNTT, BBOX1, FBLN5, CLEC11A, KLK7, CD53, PTN, ATF5, S100A7, TNFAIP2, MLF1, ISG20, PLSCR4, CXCL3, STYXL1, IRF7, SPINT2,
NFIB, PIM1, NFE2, SERPINB9, DDIT4, SELPLG, TCF7, DDX11, NPTX2, FXYD2, NPY1R, MYBL2, CD37, SIGIRR, MED6, ZFP36L2, KLK8, ISLR, ACTA2, INHBA, MSMB, AKIRIN1, CAMK2N1, F3

Link: https://ncbi.nlm.nih.gov/gene/3737
